Organism: Homo sapiens
Source: Harmonizome dataset LINCS L1000 CMAP CRISPR Knockout Consensus Signatures
Set type: gene perturbation
Association: gene-gene associations by differential expression of gene A following perturbation of gene B
Measurement: gene expression by L1000 assay

Increased expression (250):
RNF167, EIF5A, SLC5A6, HSPB1, SMC1A, SELENOP, AK4, MMP12, PRKACB, GATM, MBOAT7, RGS4, IKBKE, CXCL12, ADD3, GPM6B, RHOB, CNTN1, MT1X, EIF2S3, RCAN1, XIC, SLC16A1, STOM, SERPINA1,
ID3, H1-0, MMP9, CRABP1, SIRT3, ADM, MAP2K6, MT1F, CSRP3, CXCL13, MMD, RCN2, ROBO1, LXN, GGH, PPBP, GNG4, CNN2, SNAP25, MPO, CLU, CHPT1, TXNDC9, MT1G, TPBG,
CEMIP, IL2RG, SLC4A1, DLK1, MT1H, ZNF652, EREG, CTSC, SLC26A3, CFI, LTF, EDN3, HSD11B2, SLC22A4, MT2A, PLPBP, PRMT1, LY75, RAD23B, LRRN3, RUBCNL, TRAF5, LYZ, SDC2, PEG3,
ALCAM, MT1HL1, DLST, ARID4A, PRPS2, SRGN, NTRK2, SELL, KYAT3, DCPH1, ASH2L, EPHB2, ITK, MCUR1, PCSK1, GCH1, NFAT5, GRB7, TIMM9, PHLDA1, TMEM176A, WEE1, PFN1, NUCKS1, THBS1,
DIO2, PDE4B, IFITM2, SIRPG, PLTP, ACTB, SULT1B1, PRIM1, RPA3, ELF1, FERMT2, ACP5, ERLIN2, IL2RB, PFKFB3, HSPH1, BCL2A1, C1QA, LAPTM5, S100P, HS2ST1, LMNB1, ALG5, OLFM1, SLA,
FKBP10, IFITM1, FAM171A1, GCA, CD59, CNIH1, DCXR, CNN3, TGIF1, CD27, FABP1, TFPI, IFRD2, ADAM19, CHEK2, GAP43, GUCY2C, CCDC47, KLF7, IDH2, PUDP, EIF1AX, RARRES1, TNC, SLC2A5,
CDC42EP4, DRC9, ADAM12, DERL2, LANCL1, GBP2, KLF9, ADORA2B, TPM4, NTS, PAK1, GALNT1, MAT2B, AKAP12, ITGAE, NES, MS4A1, ERAP1, CLC, CHST2, ADI1, OPHN1, EIF4EBP1, GOLGA7, FYB1,
DNASE1L3, SLC26A2, P2RX5, CDC42, MTHFD1, C1QBP, PDIA3, PADI2, MRPL19, PIP5K1A, PTPRN2, CD3E, IL6ST, GPR171, TAC1, LTBP1, GTPBP8, NOX1, LCP1, NUP37, CHI3L2, PBX1, STMN2, NHS, OGFOD1,
ADGRE1, ADCY3, TCIM, COMMD8, NAB1, PF4, SSR3, TUBB2B, CDKN1B, MT1E, GBP1, IGFBP2, CDCA4, TSPAN5, TMEM106B, SARAF, MAX, CPNE1, AASDHPPT, BCL10, HNRNPL, TMED9, ACADM, GNAO1, CLDN10,
SKP1, DIRAS3, SV2A, MYBPC1, STXBP2, DKK1, SKIC8, EDNRB, AQP9, ACP2, NR2F2, CHGB, C8orf33, SCD5, SSX2IP, TLK1, DLD, COL4A5, LOXL2, SEPTIN6, PNO1, SMAD5, TMT1A, MYO1C, MEP1A

Decreased expression (249):
EIF1AY, RPS4Y1, KDM5D, ADO, PLAAT3, DDX3Y, TIMP3, AMDHD2, TPSAB1, APOD, FIS1, AZGP1, LSM5, TFPI2, MAP7, ZDHHC11, TACSTD2, PPL, GPX3, IFI44L, BHLHE41, CNPY3, MFAP5, MX1, AMIGO2,
ST18, DPP4, USP9Y, IPO13, PLK2, PTP4A3, MLPH, LDOC1, SSBP2, KRT19, TM4SF1, AHNAK, YBX3, EPCAM, KLK11, TCTA, KIAA0930, LAT2, KCNN2, CTBP2, RBM47, MYO6, NVL, ANXA4, CST6,
NUPR1, SCGB2A1, NXN, TSPAN8, ARHGAP29, PPFIBP1, IFIT1, ASPN, ADGRF5, MET, UCHL1, KCNS3, PTK2B, CAPG, CSTB, GAS6, CRYBG1, HEBP2, TENT5A, CRIP1, CYB5A, AHR, RBPJ, NOTCH2NLA, FGG,
RIPK4, PLA1A, S100A4, SFTPA2, RAB25, DPT, PIEZO1, IGF2R, GSN, HSPA1A, S100A10, GNAS, PERP, DEGS1, DKFZP586I1420, KLK5, SPON2, IER5, CX3CR1, FN1, KAZN, CLEC3B, VPREB1, DCN, RABEP2,
AKR1C2, CD9, SCGB1D2, AKR1C1, E2F2, NEAT1, POSTN, LGR5, CAPN1, TM7SF2, NT5E, LY6E, SYNE3, OAS3, PKD2, COLEC12, NOTCH1, CTSK, EGFL6, KCTD12, PLEKHM1, DAPK1, PROM1, AKR1C3, MUC4,
CD99, CLGN, COX17, HSPB8, KLK2, COL10A1, SLPI, CD55, IRS1, SFRP4, PKD1P1, CASP10, LGR4, BCAT2, DOCK9, AEBP1, SSPN, PLXNB2, SQLE, SFTPB, THBS2, EML3, RXRA, DCLK1, COMP,
GPNMB, CELSR1, TPTE, MYOF, SMAD7, AGR2, DKK2, CALML3, MPDZ, DTX4, CRISP3, SSH1, PPP1R14B, LRRC15, SHB, PILRB, RAB38, ARID1A, SCD, FOLR1, KLK10, EGR2, SCPEP1, SOX11, PTGER4,
FAM117A, JUP, RBCK1, DEPTOR, TTTY15, PNMA8A, LIMCH1, JMJD1C, ME1, COL6A2, CCNG2, SPRY1, MSMB, CRYAB, CTSD, ERBB3, MYH11, FGFR1, PTPN13, DNALI1, PIK3CA, EPB41L3, KANK1, SLCO3A1, ERBB4,
SKIC2, IGFBP6, EPS8, CCR2, PKP2, SCUBE2, ITGBL1, STK26, FAM149A, PXN, BCHE, MYBL1, ZFPM2, COL11A1, PDXDC1, FST, DEPP1, SLC22A1, WNK1, NUDT9, GALNT3, HSD17B2, QPCT, TMSB15A, SF3B2,
NEU1, NOTCH3, IRAK1, IMPA2, TMPRSS4, MYO1D, IRF7, TTC39A, NOP53, TBC1D12, TSPAN12, ELOB, HOPX, DYNC2H1, STEAP1, CPE, TACC2, TPPP3, DHCR24, MEF2C, TNS1, EDRF1, TPP2, WDR91

Set: ACKR3
Link: https://ncbi.nlm.nih.gov/gene/57007
